11-deoxy-16,16-dimethylprostaglandin E2-7533
Homo sapiens, Harmonizome dataset CMAP Signatures of Differentially Expressed Genes for Small Molecules

Set type: small molecule perturbation
Association: gene-small molecule associations by differential expression of gene following small molecule perturbation
Measurement: gene expression by microarray

Increased expression (99):
RAB27B PADI3 ANK1 ZDHHC17 TP63 CNOT3 B4GALT1 ITGB4 SLC1A7 RFTN1 DNASE1L2 ZNF76 SLC24A1 DNAH3 ZFTRAF1 BORCS6 ABHD17B EPOR APOC4 LOC441601 H2AC18 MIER2 KCNG1 ALOX15 GNA13
FBXL8 TMPRSS2 ZNF250 ATXN2L FGD1 ARNT PTGDS ESR1 MAPRE3 DNAJB12 NFYA NFE2L3 RIGI KDM4C ZNF235 CLASP2 DPY19L1P1 RPS6KA6 CSNK1G1 PER1 CASP2 TSC2 PHLDA1 JMJD6 MATK
GGA2 MAGEA10 TMEM259 MON2 NLE1 KIAA0040 ARL15 CDKL3 IL11 RAB40C ADPRM LTBP4 ATF7IP RASAL2 CHML EPHB4 TLE2 KCNMB3 COL5A2 HRK FGFR3 CRYGC H2AC13 NUP188 TRIM23
LAMP1 SYNGR1 BATF RBM5 TRIM3 PRLR LIMK1 NR4A1 RNF6 ATP2A3 ARHGEF26 ABL2 TECPR2 PFKFB1 VCPIP1 TMPRSS3 PDE8B SP1 PAX9 NF2 OVOL1 DIAPH2 EDNRA ZFPL1

Decreased expression (99):
- OR1D2 (olfactory receptor family 1 subfamily D member 2)
- FAM135A (family with sequence similarity 135 member A)
- GEMIN7 (gem nuclear organelle associated protein 7)
- ITGA3 (integrin subunit alpha 3)
- DMTN (dematin actin binding protein)
- ACBD4 (acyl-CoA binding domain containing 4)
- GABRR2 (gamma-aminobutyric acid type A receptor subunit rho2)
- PALM (paralemmin)
- RPL3L (ribosomal protein L3 like)
- TENT5C (terminal nucleotidyltransferase 5C)
- PNPLA2 (patatin like domain 2, triacylglycerol lipase)
- STAB2 (stabilin 2)
- SLC1A2 (solute carrier family 1 member 2)
- OPRPN (opiorphin prepropeptide)
- MACF1 (microtubule actin crosslinking factor 1)
- SLC44A1 (solute carrier family 44 member 1)
- KCNMB4 (potassium calcium-activated channel subfamily M regulatory beta subunit 4)
- CCL19 (C-C motif chemokine ligand 19)
- IFT22 (intraflagellar transport 22)
- IFNA10 (interferon alpha 10)
- KRT15 (keratin 15)
- ARHGAP45 (Rho GTPase activating protein 45)
- ONECUT2 (one cut homeobox 2)
- FRK (fyn related Src family tyrosine kinase)
- TRDMT1 (tRNA aspartic acid methyltransferase 1)
- CCNT1 (cyclin T1)
- VIM (vimentin)
- CYP11B1 (cytochrome P450 family 11 subfamily B member 1)
- GPR21 (G protein-coupled receptor 21)
- IL4R (interleukin 4 receptor)
- FGF8 (fibroblast growth factor 8)
- TNNI3 (troponin I3, cardiac type)
- H3C6 (H3 clustered histone 6)
- MTCP1 (mature T cell proliferation 1)
- KCTD17 (potassium channel tetramerization domain containing 17)
- PDZK1IP1 (PDZK1 interacting protein 1)
- IRF2BP1 (interferon regulatory factor 2 binding protein 1)
- CPEB1 (cytoplasmic polyadenylation element binding protein 1)
- LINC03124 (long independently transcribed non-coding RNA 3124)
- TCP10L3 (t-complex 10 like 3 (pseudogene))
- ZNF701 (zinc finger protein 701)
- ZNF606 (zinc finger protein 606)
- HS3ST3B1 (heparan sulfate-glucosamine 3-sulfotransferase 3B1)
- DNA2 (DNA replication helicase/nuclease 2)
- TICAM1 (TIR domain containing adaptor molecule 1)
- PDE9A (phosphodiesterase 9A)
- ACAD10 (acyl-CoA dehydrogenase family member 10)
- SETD1A (SET domain containing 1A, histone lysine methyltransferase)
- MEGF8 (multiple EGF like domains 8)
- RASSF8 (Ras association domain family member 8)
- IFNA17 (interferon alpha 17)
- TNFRSF11A (TNF receptor superfamily member 11a)
- CDKN2D (cyclin dependent kinase inhibitor 2D)
- CCDC186 (coiled-coil domain containing 186)
- FLJ22184
- FILIP1L (filamin A interacting protein 1 like)
- TSC22D4 (TSC22 domain family member 4)
- SEC14L2 (SEC14 like lipid binding 2)
- FRAS1 (Fraser extracellular matrix complex subunit 1)
- LOXL3 (lysyl oxidase like 3)
- NKX3-2 (NK3 homeobox 2)
- KCNF1 (potassium voltage-gated channel modifier subfamily F member 1)
- NXPH3 (neurexophilin 3)
- PDE12 (phosphodiesterase 12)
- BRSK2 (BR serine/threonine kinase 2)
- FLNC (filamin C)
- PRPH (peripherin)
- NALF1 (NALCN channel auxiliary factor 1)
- LIM2 (lens intrinsic membrane protein 2)
- BMP15 (bone morphogenetic protein 15)
- LINC00652 (long independently transcribed non-coding RNA 652)
- ZNF10 (zinc finger protein 10)
- CEP295 (centrosomal protein 295)
- GNAZ (G protein subunit alpha z)
- NRTN (neurturin)
- MAB21L4 (mab-21 like 4)
- NOS1AP (nitric oxide synthase 1 adaptor protein)
- CLTCL1 (clathrin heavy chain like 1)
- KCNA6 (potassium voltage-gated channel subfamily A member 6)
- MEGF6 (multiple EGF like domains 6)
- TUBA3C (tubulin alpha 3c)
- TUBA3D (tubulin alpha 3d)
- SERPINA7 (serpin family A member 7)
- TRPV1 (transient receptor potential cation channel subfamily V member 1)
- MBNL3 (muscleblind like splicing regulator 3)
- GTF2A1 (general transcription factor IIA subunit 1)
- S100A7 (S100 calcium binding protein A7)
- PRKG2 (protein kinase cGMP-dependent 2)
- GDPD2 (glycerophosphodiester phosphodiesterase domain containing 2)
- CEL (carboxyl ester lipase)
- ACADS (acyl-CoA dehydrogenase short chain)
- VPS33A (VPS33A core subunit of CORVET and HOPS complexes)
- IL13 (interleukin 13)
- PDE6B (phosphodiesterase 6B)
- KREMEN2 (kringle containing transmembrane protein 2)
- TMEM45A (transmembrane protein 45A)
- LTBP2 (latent transforming growth factor beta binding protein 2)
- RNF39 (ring finger protein 39)
- IFNA21 (interferon alpha 21)
